Organism: Homo sapiens
Source: Enrichr library LINCS L1000 Chem Pert
Set type: genes differentially expressed after treatment with a drug or compound
Resource: https://clue.io/

Up-regulated or higher (63):
- CACFD1 (calcium channel flower domain containing 1)
- NOC2L (NOC2 like nucleolar associated transcriptional repressor)
- CLN3 (CLN3 lysosomal/endosomal transmembrane protein, battenin)
- ERLIN1 (ER lipid raft associated 1)
- PCCB (propionyl-CoA carboxylase subunit beta)
- B3GALT1 (beta-1,3-galactosyltransferase 1)
- FAM234B (family with sequence similarity 234 member B)
- EIF2B3 (eukaryotic translation initiation factor 2B subunit gamma)
- BNC2 (basonuclin zinc finger protein 2)
- DYNC1LI1 (dynein cytoplasmic 1 light intermediate chain 1)
- PMAIP1 (phorbol-12-myristate-13-acetate-induced protein 1)
- HCG4B (HLA complex group 4B)
- ALDOB (aldolase, fructose-bisphosphate B)
- GP2 (glycoprotein 2)
- KCND3 (potassium voltage-gated channel subfamily D member 3)
- DOCK6 (dedicator of cytokinesis 6)
- PMM2 (phosphomannomutase 2)
- GAPDH (glyceraldehyde-3-phosphate dehydrogenase)
- SYNGR3 (synaptogyrin 3)
- MISP (mitotic spindle positioning)
- RETREG2 (reticulophagy regulator family member 2)
- CD47 (CD47 molecule)
- CRYGC (crystallin gamma C)
- FAM149B1 (family with sequence similarity 149 member B1)
- TMEM258 (transmembrane protein 258)
- AMT (aminomethyltransferase)
- ERGIC3 (ERGIC and golgi 3)
- XYLB (xylulokinase)
- APBB2 (amyloid beta precursor protein binding family B member 2)
- ABCA1 (ATP binding cassette subfamily A member 1)
- AASS (aminoadipate-semialdehyde synthase)
- HEBP1 (heme binding protein 1)
- APOE (apolipoprotein E)
- ANKRD12 (ankyrin repeat domain 12)
- CDH15 (cadherin 15)
- SLC4A5 (solute carrier family 4 member 5)
- METTL4 (methyltransferase 4, N6-adenosine)
- CD81 (CD81 molecule)
- AKAP9 (A-kinase anchoring protein 9)
- TBC1D1 (TBC1 domain family member 1)
- SH3BP5 (SH3 domain binding protein 5)
- FOXC2 (forkhead box C2)
- EPHA7 (EPH receptor A7)
- ATP2A3 (ATPase sarcoplasmic/endoplasmic reticulum Ca2+ transporting 3)
- HSPH1 (heat shock protein family H (Hsp110) member 1)
- PTK2B (protein tyrosine kinase 2 beta)
- EP300 (EP300 lysine acetyltransferase)
- CAPRIN1 (cell cycle associated protein 1)
- CDHR1 (cadherin related family member 1)
- PHGDH (phosphoglycerate dehydrogenase)
- ARPC2 (actin related protein 2/3 complex subunit 2)
- PROS1 (protein S)
- TOMM70 (translocase of outer mitochondrial membrane 70)
- C11ORF48
- AMZ2 (archaelysin family metallopeptidase 2)
- LYRM1 (LYR motif containing 1)
- RPAP1 (RNA polymerase II associated protein 1)
- FUT1 (fucosyltransferase 1 (H blood group))
- CYP2U1 (cytochrome P450 family 2 subfamily U member 1)
- LOXL1 (lysyl oxidase like 1)
- MELK (maternal embryonic leucine zipper kinase)
- CEP97 (centrosomal protein 97)
- CANT1 (calcium activated nucleotidase 1)

Down-regulated or lower (26):
ANAPC5 ATP2A3 ATP2B1 BCAR3 BECN1 BEX4 CALM1 CCNH CDK1 CDKN2D CENPN CEP85 CHRNA4 GM2A GPR161 IL22RA1 NPHP4 PIGB PPFIBP2 PPIA PUF60 RAB11FIP2 TACC2 TOX4 TRAPPC6A
YRDC

Gene set: CPC006 HCC515 24H-15-deoxy-?12,14-prostaglandin j2-10.0
